# CPC013 HEPG2 6H-BRD-K51683034-10.0

Organism: Homo sapiens
Source: Enrichr library LINCS L1000 Chem Pert
Set type: genes differentially expressed after treatment with a drug or compound
Resource: https://clue.io/

Up-regulated or higher (30):
EID1, ADGRE5, ERGIC3, RAB11FIP2, BRCA2, CASKIN2, ASRGL1, CD40, PDE4DIP, DOCK9, DEFB1, ART3, HCG4, CALB2, CPNE6, ANKRD12, AURKA, DICER1, TWF2, ADAM20, ANGPT2, ABCA1, CD81, GNRHR, CBLB,
PTK2B, ADH5, CLN3, CRY2, C5

Down-regulated or lower (41):
PPP2R3C BZW1 CHAC1 MYCBP2 KRT5 CREBL2 RAB5C DYNLT3 IFT122 WSB1 EED PDGFRA DTX2 WASHC3 TXNRD1 ITCH PTN NALF2 COLGALT2 ATP6V0A1 HUS1 DDR2 C2CD2L KIF22 HUNK
KNOP1 EIF2B3 COL4A3 DKK3 COPZ1 ACAD8 MPZL1 BCAT2 GMDS SEC63 GNG5 ANKRA2 DKFZP434A062 PHKA1 DCAF6 LDAH
